# GSE153222 FatDiet 8Wks Mm Islet

Organism: Homo sapiens
Source: Enrichr library Diabetes Perturbations GEO 2022
Set type: genes differentially expressed in disease samples or models against controls
Resource: https://appyters.maayanlab.cloud/#/Gene_Expression_T2D_Signatures

Up-regulated or higher (191):
AADAC, ACKR1, ACTG2, ACTL7A, ADAM32, ADAM33, ADGRG6, ALOX15, ANGPT4, ANXA13, AOC1, ART4, AVPR2, B4GALNT2, BMX, BNC1, C1QTNF3, C7, CALML4, CCDC13, CCL2, CCL7, CCL8, CDH16, CDHR5,
CES5A, CFTR, CHAT, CHRNA4, CLEC3B, CLEC4D, CLIC6, CNN1, COCH, COL10A1, COL1A1, COL6A3, COL6A5, COX6A2, CPLX3, CPNE6, CPXM1, CPZ, CRHR1, CSF3, CXCL13, CYP1A1, CYP26B1, CYTL1, DBH,
DCC, DCHS2, DCN, DLX5, DNAH3, DSC3, DSCAML1, EDAR, EFCAB6, EFEMP1, ELFN2, EPB41L4A, FABP12, FAM181B, FAM186B, FAM43B, FBLN1, FBLN2, FBXO40, FGF18, FGF23, FLG, FLRT3, FMO3, FMOD,
FNDC8, FPR2, FUT7, GABRA3, GABRP, GDF10, GEMIN4, GLP2R, GNG8, GPR37L1, GRIK1, HESX1, HHIPL1, HMCN2, HOXC6, HRH1, HTR3B, IGFBP6, IHH, IL12B, IL33, IL9R, INMT, IRS4, ISM2,
ITGAD, JAKMIP3, KCNE3, KLK10, KLK13, KRT19, KRT20, KRT23, LCT, LENEP, LINGO3, LRTM1, MAB21L1, MAB21L2, MADCAM1, MC4R, MEGF10, MFAP4, MMP3, MMP7, MMP9, MMRN1, MOGAT2, MYBPC1, MYO3A,
NPB, NPTX2, NR2E3, NRAP, NRSN2, NWD2, OMG, ONECUT1, P2RX5, PADI6, PAX1, PDPN, PGC, PIWIL1, PLCZ1, PLEKHG4, PLEKHS1, PPP1R1B, PRND, PROK1, PTGDS, PTPN5, RALYL, RASGEF1C, REC114,
RLN3, RPL39L, RXRG, S100A14, SELE, SELP, SLC15A2, SLC25A48, SLC26A5, SLC26A7, SLC34A2, SLC45A2, SLC51A, SLC5A1, SLFNL1, SOX8, SPEF2, SPTA1, STAC2, SUSD5, TACSTD2, TEX11, TFAP2C, TIMD4, TMEM171,
TMPRSS15, TREX2, TRIM55, TRIM72, TSSK3, TTLL6, UCN2, UPK1B, UPK3B, VIP, VSX1, VWA2, VWC2, VWF, WBP2NL, WFDC2

Down-regulated or lower (139):
- PRSS57 (serine protease 57)
- CXCL9 (C-X-C motif chemokine ligand 9)
- PCK1 (phosphoenolpyruvate carboxykinase 1)
- TMEM156 (transmembrane protein 156)
- KLK6 (kallikrein related peptidase 6)
- ASB9 (ankyrin repeat and SOCS box containing 9)
- REG3G (regenerating family member 3 gamma)
- FZD9 (frizzled class receptor 9)
- PRSS16 (serine protease 16)
- COL24A1 (collagen type XXIV alpha 1 chain)
- SERPINA7 (serpin family A member 7)
- MIP (major intrinsic protein of lens fiber)
- CIDEB (cell death inducing DFFA like effector b)
- APOC3 (apolipoprotein C3)
- ART5 (ADP-ribosyltransferase 5)
- PAX2 (paired box 2)
- PAX5 (paired box 5)
- GPR171 (G protein-coupled receptor 171)
- GLDC (glycine decarboxylase)
- LIPF (lipase F, gastric type)
- AGR2 (anterior gradient 2, protein disulphide isomerase family member)
- RASD2 (RASD family member 2)
- INHBA (inhibin subunit beta A)
- KNG1 (kininogen 1)
- RORB (RAR related orphan receptor B)
- CCR7 (C-C motif chemokine receptor 7)
- REG3A (regenerating family member 3 alpha)
- TREML2 (triggering receptor expressed on myeloid cells like 2)
- FGG (fibrinogen gamma chain)
- HPD (4-hydroxyphenylpyruvate dioxygenase)
- SHISA9 (shisa family member 9)
- TMEM37 (transmembrane protein 37)
- ITIH4 (inter-alpha-trypsin inhibitor heavy chain 4)
- STRA6 (signaling receptor and transporter of retinol STRA6)
- UMOD (uromodulin)
- SLC6A4 (solute carrier family 6 member 4)
- MC5R (melanocortin 5 receptor)
- OTOA (otoancorin)
- APOA5 (apolipoprotein A5)
- RAB26 (RAB26, member RAS oncogene family)
- ASB15 (ankyrin repeat and SOCS box containing 15)
- NUPR1 (nuclear protein 1, transcriptional regulator)
- SERPINA6 (serpin family A member 6)
- FGB (fibrinogen beta chain)
- ALDH1A3 (aldehyde dehydrogenase 1 family member A3)
- TEX12 (testis expressed 12)
- TMT1B (thiol methyltransferase 1B)
- KCNS3 (potassium voltage-gated channel modifier subfamily S member 3)
- TMEM239 (transmembrane protein 239)
- ZDHHC22 (zDHHC palmitoyltransferase 22)
- PRSS1 (serine protease 1)
- SLC30A10 (solute carrier family 30 member 10)
- EGR2 (early growth response 2)
- ELOVL3 (ELOVL fatty acid elongase 3)
- CSN3 (casein kappa)
- PON1 (paraoxonase 1)
- APOH (apolipoprotein H)
- KLHL38 (kelch like family member 38)
- AZGP1 (alpha-2-glycoprotein 1, zinc-binding)
- ABO (ABO, alpha 1-3-N-acetylgalactosaminyltransferase and alpha 1-3-galactosyltransferase)
- ADRA1D (adrenoceptor alpha 1D)
- CNGB3 (cyclic nucleotide gated channel subunit beta 3)
- HP (haptoglobin)
- MYLK2 (myosin light chain kinase 2)
- ALDOB (aldolase, fructose-bisphosphate B)
- CARTPT (CART prepropeptide)
- HAMP (hepcidin antimicrobial peptide)
- GBX1 (gastrulation brain homeobox 1)
- OPN1MW (opsin 1, medium wave sensitive)
- APOB (apolipoprotein B)
- UGT2A3 (UDP glucuronosyltransferase family 2 member A3)
- TNN (tenascin N)
- MEF2B (myocyte enhancer factor 2B)
- SLC5A11 (solute carrier family 5 member 11)
- THBS4 (thrombospondin 4)
- GC (GC vitamin D binding protein)
- ARMC12 (armadillo repeat containing 12)
- GABRA4 (gamma-aminobutyric acid type A receptor subunit alpha4)
- FBXO15 (F-box protein 15)
- ASPG (asparaginase)
- ANKRD34B (ankyrin repeat domain 34B)
- DAPL1 (death associated protein like 1)
- CCDC33 (coiled-coil domain containing 33)
- KRTAP17-1 (keratin associated protein 17-1)
- S100Z (S100 calcium binding protein Z)
- RGS2 (regulator of G protein signaling 2)
- FCAMR (Fc alpha and mu receptor)
- BARX2 (BARX homeobox 2)
- FAM187A (family with sequence similarity 187 member A)
- SCO2 (synthesis of cytochrome C oxidase 2)
- CHODL (chondrolectin)
- GAST (gastrin)
- SLCO1C1 (solute carrier organic anion transporter family member 1C1)
- CYP1A2 (cytochrome P450 family 1 subfamily A member 2)
- ICAM4 (intercellular adhesion molecule 4 (Landsteiner-Wiener blood group))
- UROC1 (urocanate hydratase 1)
- GSTO2 (glutathione S-transferase omega 2)
- PLG (plasminogen)
- FETUB (fetuin B)
- BEST1 (bestrophin 1)
- CPS1 (carbamoyl-phosphate synthase 1)
- TXNIP (thioredoxin interacting protein)
- SPATA25 (spermatogenesis associated 25)
- POU2AF1 (POU class 2 homeobox associating factor 1)
- KCNK10 (potassium two pore domain channel subfamily K member 10)
- CD19 (CD19 molecule)
- ORM1 (orosomucoid 1)
- IGFN1 (immunoglobulin like and fibronectin type III domain containing 1)
- FBP2 (fructose-bisphosphatase 2)
- ANXA10 (annexin A10)
- TSGA10IP (testis specific 10 interacting protein)
- MORC1 (MORC family CW-type zinc finger 1)
- FABP1 (fatty acid binding protein 1)
- UMODL1 (uromodulin like 1)
- TLX1 (T cell leukemia homeobox 1)
- SLC22A2 (solute carrier family 22 member 2)
- LRRC10 (leucine rich repeat containing 10)
- PZP (PZP alpha-2-macroglobulin like)
- ANGPTL4 (angiopoietin like 4)
- FGA (fibrinogen alpha chain)
- GGT6 (gamma-glutamyltransferase 6)
- TRIM69 (tripartite motif containing 69)
- AHSG (alpha 2-HS glycoprotein)
- PRAP1 (proline rich acidic protein 1)
- FCMR (Fc mu receptor)
- PCDH20 (protocadherin 20)
- ALB (albumin)
- APOA1 (apolipoprotein A1)
- SPRR1A (small proline rich protein 1A)
- CACNG3 (calcium voltage-gated channel auxiliary subunit gamma 3)
- RIMS1 (regulating synaptic membrane exocytosis 1)
- GALNT5 (polypeptide N-acetylgalactosaminyltransferase 5)
- RASL10B (RAS like family 10 member B)
- CYP8B1 (cytochrome P450 family 8 subfamily B member 1)
- HTR2A (5-hydroxytryptamine receptor 2A)
- ASCL2 (achaete-scute family bHLH transcription factor 2)
- FCRLA (Fc receptor like A)
- HAO1 (hydroxyacid oxidase 1)
- LRRC14B (leucine rich repeat containing 14B)

Study: GSE153222
